# CPC017 MCF7 24H-oxindole i-10.0

Organism: Homo sapiens
Source: Enrichr library LINCS L1000 Chem Pert
Set type: genes differentially expressed after treatment with a drug or compound
Resource: https://clue.io/

Up-regulated or higher (152):
RRP8 PROS1 CELF3 PPARG HLF EHMT1 CEP68 CRIM1 IFT81 ATG9A CYLD ADAMTS8 AASS ADCY2 MVB12B FOXC2 INVS FBXL12 CPD CENPI SYNGR3 B9D2 ADCYAP1 SH3BP5 ZWINT
ADAM11 BHLHE40 ATXN10 ATP2B1 CASKIN2 ADH5 EP300 APOB CD81 DPT JPT2 AKIRIN2-AS1 CDHR1 PSPH SMNDC1 NPM1 TBC1D1 PRKCI CCL25 TMEM258 CCDC106 CBLL1 CGGBP1 CAV3 BAG4
APEH FAM149B1 SYK CYP2W1 CLN3 BUB1 ABCA1 DICER1 ERAP1 LMO4 NPHP4 LOXL1 SMC1A PMM2 POU5F1P4 CFLAR PRAF2 ABI2 HAVCR1 ALDH3A2 COL10A1 FOXF1 USP14 APOE HCRT
NPM3 AMDHD2 ASB4 DAPK1 GTF2H2B BTF3P11 EI24 CACNG5 AP1M2 MIA2 DDX18 DDX31 BNC2 GRID2 CACNA1I ERGIC3 SLC19A4P CFH AKR1C3 DCAF10 AGO2 ASRGL1 RNF34 ACTG1 CREB1
CCKAR BTNL2 CCR9 CD244 COL4A3 GPHN SLC25A13 DPM2 DTL FERRY3 PIGF CAV2 DPYSL4 ARHGAP12 CALU ALDH18A1 ESR1 CEP76 ANKRD12 PAX4 ERLIN1 TAF4 DTNA CCL5 PLCE1
ARID5A CTNNAL1 DHRS7 AK2 APBB2 CDH10 MAIP1 SNCA PKP3 ALDOB KANSL1L UBQLN2 GYS1 CDC20 C11ORF48 CYTH1 ARID5B HSD17B11 CDC42EP4 PTK2B ATP6V0E2 REEP5 COL8A2 ARHGEF3 ENSA
FAM53C CLU

Down-regulated or lower (129):
JMJD6, ATXN7L1, PEX11A, LOC644450, ASB8, ATP9A, FXYD3, DAXX, FBN2, CAPN9, GPR161, H2BC5, DUSP7, ELMO1, GMIP, CAPNS1, ALOX12B, PHGDH, GRK3, FRMD4B, EID1, P2RY2, PAFAH1B3, AMD1, ASGR2,
ADAM5, ATP6V1D, DDX19A, CDC16, HNRNPC, FKBP15, CAPRIN1, SIRAL2, CNOT4, ANXA2, PTK2, CHST4, ATRX, CNTLN, NOP14-AS1, EED, COL5A1, KIFBP, CYP1A1, MYL9, ANK2, CDH18, ATP8B4, DSP, ACTA1,
GNB3, ASB1, GNAS, STAT5B, BCL6, GPATCH3, GPR88, TRAM2, ADAM3A, DCAKD, CASQ2, FOLH1, ACTR5, FUT2, VIPAS39, COCH, ARL1, CMA1, CHD3, DUSP3, LAGE3, FLJ11292, CDS2, SACK1E, OXCT1,
ZC2HC1C, BABAM2, TRAPPC6A, AGGF1, ADGRE3, ITIH3, GPLD1, GPX7, BCAT1, GUCY1A2, FEZ2, FLAD1, APP, COL4A6, CD3G, TFDP1, DEGS1, ARHGAP35, APAF1, CES3, TIMM17B, CCT5, NET1, DDOST, NT5DC2,
FERMT2, CASP10, TGFBR2, RETREG2, AMH, FH, COPB2, CD320, WASF3, GPM6A, ACTB, ADPRM, APPBP2, CHST3, CENPA, DDR1, ACOT13, EGFR, CYP2C9, DBN1, CD7, PAK4, SRC, IKBKE, FBRS,
LSR, MBTPS1, BSCL2, PTPRC
